Set: BF-41-MV83_10uM
Species: Homo sapiens
Database: Harmonizome dataset NIBR DRUG-seq U2OS MoA Box Gene Expression Profiles
Description: Dose=10uM, Edaravone (Novartis, 4021)
Link: https://pubchem.ncbi.nlm.nih.gov/compound/4021
Set type: drug perturbation
Association: gene-drug perturbation associations by differential expression of gene following drug perturbation
Measurement: gene expression by RNA-seq

Increased expression (80):
RPL18A, MYL2, C19orf33, ATP6V0B, RPLP2, GUK1, RPL35, UQCR10, HDAC5, HMGA1, KISS1, TNNI3, COX8A, LMNA, CRYAB, RPL28, RPS25, SAA2, ITGB5, TIMM8B, RPL18, RPL37A, ITPA, PTP4A3, MT1B,
KRT18, TIMM17B, MVP, RPS15, IFITM3, RPS9, PRRX2, SCG5, RPL37, PSMG3, MFGE8, MYL6, NT5C, PPIB, YIF1B, TIMP1, SSR4, FAU, LGALS1, CDC20, GADD45GIP1, UBC, TMEM160, AUP1, RPL38,
CMTM3, EIF5AL1, SCAND1, TSTD1, MYL12A, NNMT, FES, SNRPB, RPL36, ECI1, SDF2L1, UBB, LSM7, PFDN5, TNFRSF12A, RPS19, C1orf198, RABAC1, THOC6, LEMD2, UXT, RHOC, SEPTIN5, TRAPPC2L, BLVRB,
RPS18, ARPC1B, RNASEK, NDUFB7, RPS27

Decreased expression (22):
- TMSB4X (thymosin beta 4 X-linked)
- YBX3 (Y-box binding protein 3)
- REV1 (REV1 DNA directed polymerase)
- SNAPC1 (small nuclear RNA activating complex polypeptide 1)
- SRSF2 (serine and arginine rich splicing factor 2)
- CALB2 (calbindin 2)
- TPM1 (tropomyosin 1)
- SF3A1 (splicing factor 3a subunit 1)
- MTHFD2 (methylenetetrahydrofolate dehydrogenase (NADP+ dependent) 2, methenyltetrahydrofolate cyclohydrolase)
- NDN (necdin, MAGE family member)
- S100A10 (S100 calcium binding protein A10)
- PFDN1 (prefoldin subunit 1)
- HNRNPAB (heterogeneous nuclear ribonucleoprotein A/B)
- FBXO2 (F-box protein 2)
- SLC25A21 (solute carrier family 25 member 21)
- CPA4 (carboxypeptidase A4)
- FAM219A (family with sequence similarity 219 member A)
- WRNIP1 (WRN helicase interacting protein 1)
- BICD1 (BICD cargo adaptor 1)
- KRT75 (keratin 75)
- CCND2 (cyclin D2)
- MLLT11 (MLLT11 transcription factor 7 cofactor)
